0179445-0000-3630
Homo sapiens, Harmonizome dataset CMAP Signatures of Differentially Expressed Genes for Small Molecules

Set type: small molecule perturbation
Association: gene-small molecule associations by differential expression of gene following small molecule perturbation
Measurement: gene expression by microarray

Increased expression (99):
- ABCF2 (ATP binding cassette subfamily F member 2)
- ACACA (acetyl-CoA carboxylase alpha)
- ADAMTS7 (ADAM metallopeptidase with thrombospondin type 1 motif 7)
- ARHGAP25 (Rho GTPase activating protein 25)
- ASB7 (ankyrin repeat and SOCS box containing 7)
- ATF3 (activating transcription factor 3)
- ATP5F1C (ATP synthase F1 subunit gamma)
- ATXN2L (ataxin 2 like)
- ATXN7L1 (ataxin 7 like 1)
- BCL2L11 (BCL2 like 11)
- BHLHE40 (basic helix-loop-helix family member e40)
- BRF1 (BRF1 general transcription factor IIIB subunit)
- CACNA2D1 (calcium voltage-gated channel auxiliary subunit alpha2delta 1)
- CALML3 (calmodulin like 3)
- CCDC88C (coiled-coil and HOOK domain protein 88C)
- CCL18 (C-C motif chemokine ligand 18)
- CD200 (CD200 molecule)
- CLDN1 (claudin 1)
- CNOT4 (CCR4-NOT transcription complex subunit 4)
- CSNK1G1 (casein kinase 1 gamma 1)
- CYP1A1 (cytochrome P450 family 1 subfamily A member 1)
- CYP1B1 (cytochrome P450 family 1 subfamily B member 1)
- DDN (dendrin)
- DICER1 (dicer 1, ribonuclease III)
- DLK2 (delta like non-canonical Notch ligand 2)
- EDRF1 (erythroid differentiation regulatory factor 1)
- EGR1 (early growth response 1)
- ERP44 (endoplasmic reticulum protein 44)
- FAM120C (family with sequence similarity 120 member C)
- FBXW4P1 (F-box and WD repeat domain containing 4 pseudogene 1)
- FBXW7 (F-box and WD repeat domain containing 7)
- FEM1B (fem-1 homolog B)
- FOSL1 (FOS like 1, AP-1 transcription factor subunit)
- FOSL2 (FOS like 2, AP-1 transcription factor subunit)
- FUBP1 (far upstream element binding protein 1)
- GADD45A (growth arrest and DNA damage inducible alpha)
- GOLGA4 (golgin A4)
- GPR107 (G protein-coupled receptor 107)
- GPR87 (G protein-coupled receptor 87)
- H2BC17 (H2B clustered histone 17)
- HBS1L (HBS1 like translational GTPase)
- HR (HR lysine demethylase and nuclear receptor corepressor)
- IFI6 (interferon alpha inducible protein 6)
- IP6K2 (inositol hexakisphosphate kinase 2)
- ITGB1 (integrin subunit beta 1)
- KLF6 (KLF transcription factor 6)
- KLHL20 (kelch like family member 20)
- KLHL28 (kelch like family member 28)
- KRT37 (keratin 37)
- LIF (LIF interleukin 6 family cytokine)
- LINS1 (lines homolog 1)
- LMTK2 (lemur tail kinase 2)
- LOC157562
- MAFF (MAF bZIP transcription factor F)
- MDM2 (MDM2 proto-oncogene)
- MIR22HG (MIR22 host gene)
- MKRN3 (makorin ring finger protein 3)
- MRTFA (myocardin related transcription factor A)
- MYO1B (myosin IB)
- NEDD9 (neural precursor cell expressed, developmentally down-regulated 9)
- NELL2 (neural EGFL like 2)
- NFIB (nuclear factor I B)
- NFYA (nuclear transcription factor Y subunit alpha)
- NOX1 (NADPH oxidase 1)
- NR4A1 (nuclear receptor subfamily 4 group A member 1)
- NUP160 (nucleoporin 160)
- PARD6B (par-6 family cell polarity regulator beta)
- PGAP1 (post-GPI attachment to proteins inositol deacylase 1)
- PIGR (polymeric immunoglobulin receptor)
- PMAIP1 (phorbol-12-myristate-13-acetate-induced protein 1)
- PPP2R5C (protein phosphatase 2 regulatory subunit B'gamma)
- PPP4R3A (protein phosphatase 4 regulatory subunit 3A)
- PRKCQ (protein kinase C theta)
- PSMD11 (proteasome 26S subunit, non-ATPase 11)
- REEP2 (receptor accessory protein 2)
- RERE (arginine-glutamic acid dipeptide repeats)
- SENP6 (SUMO specific peptidase 6)
- SERPINB5 (serpin family B member 5)
- SESN1 (sestrin 1)
- SFPQ (splicing factor proline and glutamine rich)
- SLC39A9 (solute carrier family 39 member 9)
- SMYD2 (SET and MYND domain containing 2)
- SRCAP (Snf2 related CREBBP activator protein)
- SUSD6 (sushi domain containing 6)
- TICAM1 (TIR domain containing adaptor molecule 1)
- TMEM183A (transmembrane protein 183A)
- TNXB (tenascin XB)
- TRIM29 (tripartite motif containing 29)
- TSC22D2 (TSC22 domain family member 2)
- TXNIP (thioredoxin interacting protein)
- URB1 (URB1 ribosome biogenesis factor)
- VCAN (versican)
- VEGFA (vascular endothelial growth factor A)
- ZBTB17 (zinc finger and BTB domain containing 17)
- ZFX (zinc finger protein X-linked)
- ZMAT3 (zinc finger matrin-type 3)
- ZMYM5 (zinc finger MYM-type containing 5)
- ZNF750 (zinc finger protein 750)
- ZXDB (zinc finger X-linked duplicated B)

Decreased expression (99):
AGO2, ARID5B, ARMC7, ARMCX5, ASPM, ASXL2, AXIN1, BANP, BRIP1, CASP8AP2, CBFA2T3, CCNE2, CEBPA, CHMP6, CHST12, CHST15, CSRNP2, CSTF3, CYREN, DDX31, DIP2C, DNA2, DNAAF2, DOLK, DSE,
E2F8, EFNA4, ELOVL4, FADD, FANCF, FOXK2, FRAT2, GLCE, GOLPH3, GPR19, GRHL2, HSPA2, HSPBAP1, KIAA0513, KIF11, KIF14, KIF16B, KLHL26, KMT5B, KRCC1, MAMLD1, MAVS, MCM9, MEPCE, METTL1,
METTL18, METTL4, MTCL1, MTRF1, NACC2, NDC80, NDST2, PLEKHA5, PPAN, PPP1R10, PRR15L, PRR3, PUS7L, RAB20, RBL1, RBM15B, RFWD3, RIOX1, RPP38, RWDD2A, S100PBP, SETD1B, SETX, STARD13, SUOX,
SYNRG, TACC2, TAF1B, TAF5, TBC1D31, TMEM185B, TMEM186, TULP4, TUT7, TYW2, UTP14C, VANGL1, WBP1L, WDR5B, ZBED5, ZBED8, ZBTB3, ZC3H4, ZCCHC2, ZIC1, ZMYM1, ZNF165, ZNF232, ZSCAN5A
